# CLPP_KO_GDS4791_106_mouse_liver

Organism: Mus musculus (genes given as human orthologs)
Source: Harmonizome dataset GEO Signatures of Differentially Expressed Genes for Gene Perturbations
Set type: gene perturbation
Association: gene-gene associations by differential expression of gene A following perturbation of gene B
Measurement: gene expression by microarray

Increased expression (205):
HPX, GREM2, NMI, CDV3, CXCL13, NR0B2, GOLM1, FAF1, OASL, MARCO, GJB6, PROCR, IGFBP2, TCF24, RNF139, CXCR6, PTCHD4, TP53INP1, LEPR, GBP4, PPP1R3G, CHKA, FASTKD2, APOF, TEX19,
TEAD1, MAPK10, TMEM101, AVPR1A, CXXC1, FABP5, CCDC97, ASGR1, TMEM25, JDP2, GSTM1, VLDLR, ELAC2, PROM1, GLS, HSD17B6, ABI1, VEGFB, ACOT1, KRTAP26-1, SMIM22, GNG11, EIF5, PTGDS, EMP2,
GBP6, TRIM66, IP6K2, SCEL, CCDC187, BMAL1, PHF11, LPIN1, CLTB, GADD45B, DOK4, MAP2K4, ZCRB1, SASS6, TSPAN5, ABCG8, LY6E, SHOC2, XAF1, NPAS2, ABCB1, FXYD3, SCRIB, RWDD1, TM4SF5,
RNF144A, VAV2, PNMA3, IGFBP1, HMOX1, CLIP3, CSDE1, RPL19, IKBKG, BCL2L2, ARHGEF39, NXPH1, IFIT3, LRRC8C, ABCA8, LATS2, PPIA, OAS2, DCBLD1, ELAC1, FLVCR2, RETREG1, MPZL1, ETNPPL, CNTN5,
IFI44, TMEM51, CACNB3, TENT5A, SPZ1, CLDN7, TCIRG1, OAS1, RGS16, DAG1, PLEK, ZBTB16, RENBP, CYP17A1, NCCRP1, ZAN, CCDC136, ZNF800, IFFO1, MRPL58, RSAD2, NAIP, LIPC, MBNL2, GIP,
MYCBP2, SLC38A10, RNF6, OTX1, LPAR3, CDH1, PSEN2, SH2B2, GPR22, POLE2, OSGIN1, PCSK1, TMTC2, LRRC23, KCNH1, CYP2C18, BOLA1, GSTA5, STX11, IRF7, MARCHF10, SLC16A11, PTGR1, MARCHF11, CCND1,
SLC22A17, RPL13, SLC51B, PLXNA2, LPL, KCNV1, ASS1, SLC12A4, GBP7, RXFP2, CD9, OLAH, NIPAL1, KCNMB4, LGALS3BP, SAMD9L, CENPO, MVB12A, FST, PPARGC1A, CNPY2, OR5D16, MCL1, ABHD2, KMT2B,
ABCD2, TMEM198, NDRG1, TCFL5, FMO3, PRSS8, PLA2G5, MTHFD1L, SF3B5, NLRC5, PCDH18, VWC2, BCL2L10, IFIT1B, CYP39A1, BCL6B, ABCG5, STEAP2, EIF4EBP2, SLCO2A1, PNCK, USP18, DIS3, CBR1, RHBDD2,
TUBA8, OLIG3, DMBT1, PNRC2, GSC

Decreased expression (271):
CAV1, GSDMC, SLC10A2, PSMA8, SOX4, LDHC, ARSG, DPY19L3, CDK5R2, ELOVL3, RAB32, KRT77, UGT3A1, MTERF2, PEX5L, DHX30, H3C3, AKR7A2, FUNDC2, FRMD3, EGR1, SHBG, SERPINA12, PAQR7, CIDEA,
AADAT, RBBP9, CPLX2, CLPP, ZSWIM7, LOC102723899, GPRC5B, APOA4, LEKR1, CYP7A1, PIGF, TSKU, ARG2, MAMSTR, MEN1, INHBE, WDR19, SMO, PFN2, NAT8, DCT, CKAP2L, SERTM1, SLC25A30, ZAR1,
CAPN8, GPC1, ZAP70, BABAM1, PPP1R9A, FAM168B, PRPS1L1, PNLDC1, UCK1, TMEM205, FRZB, SAA1, SLC35E3, TTC39B, UMOD, LOC729800, ZC3H12A, RHOV, F2R, DHRS7B, PEPD, BCL6, AGPAT1, MESD, TTC39C,
RAB7A, TIAM2, METTL4, CMTR2, CHRNB1, CCDC22, SAA2-SAA4, PTGER3, ARFGAP3, GPX7, USP10, AHCYL2, OBP2B, OMD, TRIAP1, C6, CCM2L, EPPIN-WFDC6, GJC2, SAP130, TSPYL4, GADD45A, CCDC61, TPK1, DIO1,
DUS2, BIN1, COLEC12, MTX3, CNOT12, ERMP1, HES6, SULT1B1, NETO2, ALAS1, CLIP4, SERPINE2, TPMT, BMS1, FAM89A, ABCG2, KRTCAP3, GRIN3A, SLC23A1, GSK3B, TTC5, FITM2, ABCB9, ASNS, MYC,
DMP1, CREB3L1, FABP2, MOXD1, SEC14L3, FAM114A1, ZFAND1, STAP1, SMARCA5, OLIG1, MSGN1, ACYP2, MINPP1, FITM1, RAB37, UBXN8, CARMIL1, VIT, PRKCZ, PAX9, CELA1, SCO1, CYP4A22, PROCA1, CBX2,
ETF1, MAL2, LCN2, HYCC1, VNN1, SUCNR1, METTL24, BHLHA9, ZNF329, STEAP4, CHPT1, SLC22A7, OCSTAMP, SPATA17, BEND7, FBLN1, INSL6, UQCRB, PPP1R14A, UTRN, SULT1C3, SPC25, SETDB1, RPS6KA5, ZNF24,
ALAS2, AQP4, TSC22D1, MOGAT1, DEGS1, CYP8B1, FAM178B, MIEN1, ADAM17, NOCT, CYP2U1, NUBPL, LNPEP, DRC8, PLIN4, KIF14, SAMSN1, URI1, UNC119, BRI3, MND1, PUDP, TTLL10, RAI1, FHIT,
TUSC3, EPGN, SCARA5, LGALS1, CXCL2, SLC9A6, EPHA3, CAMK2N2, H4C16, MTNR1A, SLC13A3, MYSM1, FBXL18, GNA14, LSM5, ZNF317, OSBPL3, CSGALNACT1, ZNF398, ARID2, CLCC1, DUSP23, SLC6A9, PELP1, MAPKAPK2,
ATP23, FBXL13, LMTK1, ID3, GNAI1, H3C8, PSD3, SDR9C7, KDM3B, NFKBIE, ONECUT1, CYP7B1, CLSTN3, GCK, FBF1, BAG3, CD207, UPB1, ADGRV1, MYO5A, SNTB2, CDK5, SDCCAG8, ATMIN, NCEH1,
LAIR1, FGD4, DBP, ASIC5, CRYGN, AP4E1, ZBED5, LAD1, FOS, FAM47E, NXPE2, SLC22A3, PMM1, PRKAA2, TLR5, IFT70B, KLRG1, GALM, NLRP12, SUSD4, ZNF397

Study: GDS4791
Link: http://www.ncbi.nlm.nih.gov/geo/query/acc.cgi?acc=GDS4791
